NR2C2 KO HUMAN GSE52452 CREEDSID GENE 2714 DOWN
Homo sapiens, ChEA3 benchmark signatures

Content: genes that go down after a single transcription factor is knocked out, knocked down or overexpressed (GEO study)

Genes (285):
ABCA12, ABCB1, ABCD3, ABCG2, ACAA1, ACADSB, ACER2, ACOXL, ACSL1, ACSM6, ACSS2, ADTRP, AIM2, ALAS1, ALDH1A1, ALDH3B1, ANKRD22, ANKRD52, AOC2, APOL1, APOL2, APOL4, ARFGEF3, ARHGAP20, ARRB1,
ATP6V0D2, B3GALT5, B4GALT4, BAMBI, BCAS1, BCAT2, BCL6, BHLHE41, BIRC3, BMP3, CA2, CCDC169, CCNA1, CD96, CDH26, CDH7, CEACAM5, CEACAM6, CEACAM7, CEMIP2, CHAC1, CHKA, CITED2, CNTN3, CORO2A,
CPEB4, CXCL8, CYP1B1, CYP2C18, CYP3A5, CYP3A7, CYP4F12, CYP4F3, CYP4Z1, CYP4Z2P, CYRIA, CYSTM1, DDAH1, DENND2C, DHRS9, DLAT, DOCK8, DPP3, DUSP10, DUSP4, DUSP6, EHD4, EPHA2, ERI1, ESRP2,
FAM162A, FASN, FASTKD2, FGD3, FGFBP1, FHIP1A, FMO9P, FREM1, FRY, FUT3, FZD4, GALE, GALM, GALNT4, GBA2, GBP2, GBP4, GCA, GCH1, GCLC, GCN1, GDF15, GDPD3, GK, GNE,
GOLGA7B, GPLD1, GPR160, GPRIN3, GRHL1, GRHL3, GSDMB, GSTA1, GSTA2, GSTA4, GTF2B, GTPBP4, H4C8, HBEGF, HID1, HK2, HKDC1, HMGCS1, HMOX1, ICA1, IFT25, IGSF5, IL1R1, IL1RN, INHBA,
INSIG1, INSL4, INSR, INTS6L, IRF1, ITPR1, KCND2, KCNK5, KCTD5, KLRC4-KLRK1, KRT80, LCN2, LGALS3, LGALS9C, LIPK, LPCAT4, LSS, LXN, MAOA, MAP3K7, MCCC1, MGAT4A, MGLL, MGP, MICAL2,
MINDY1, MPC1, MRPL46, MRTO4, MUC20, MX1, MYLIP, NALCN, NANS, NCEH1, NECAB2, NFE2L3, NFKBIZ, NRXN3, OAS1, ODC1, OTUD7B, OVOL1, P3H2, PADI1, PAG1, PAN2, PDE10A, PDE7B, PEX19,
PFKFB2, PIK3C2B, PKIB, PLA2G2F, PLA2R1, PLAC8, PLCE1, PNPLA2, PPFIBP2, PPL, PPM1L, PPP1R12B, PPP1R3B, PPP2R1B, PPT2, PRKAR2B, PRKCB, PRR15, PRR15L, PRSS22, PSCA, PTX3, QTMAN, RAB11FIP1, RAB11FIP4,
RAB3B, RALGAPA2, RASEF, RASSF2, RASSF5, REN, RHPN2, RNASEL, RNF152, RWDD2A, S100A12, SCD, SCEL, SCNN1B, SCNN1G, SDC2, SEMA7A, SERPINB1, SGK1, SH2D1B, SH3TC2, SLAMF7, SLC14A1, SLC17A5, SLC22A5,
SLC26A9, SLC37A2, SLC5A7, SLC9A2, SLC9A4, SLC9A7, SNHG1, SNORA21, SNORD14E, SNORD25, SNORD59B, SORBS2, SPINK1, SPRR1A, SPRR3, SPTLC3, SPTSSB, SQSTM1, SREBF1, ST3GAL1, STARD4, STC2, STS, STX12, SYT16,
SYTL2, SYTL5, TBC1D30, TBL1X, TDG, TDO2, TFF1, TGFBR3, THUMPD3-AS1, TIMM17A, TJP2, TMEM45B, TMPRSS2, TNFAIP3, TNFRSF10D, TNIK, TNNC1, TOX3, TRIB2, TRIM31, TRIP4, TRMT1, TRPV6, TSPAN2, TSPAN5,
UNC5B, VGLL1, VILL, VPS33B, VTRNA1-1, VTRNA1-3, XDH, YARS1, ZMAT3, ZNF165
